CPC006 THP1 6H-vorinostat-11.1
Homo sapiens, Enrichr library LINCS L1000 Chem Pert

Set type: genes differentially expressed after treatment with a drug or compound
Resource: https://clue.io/

Up-regulated or higher (71):
RNF34, CDC14B, CD93, FZD9, STUM, FUT9, EPS8L1, BCAR3, EDEM3, CD8B, MTERF3, DPT, ARHGAP28, CD33, PTK2B, NUP188, PVR, BACE2, NR2E3, GOLGA1, ERG, C1QB, ITCH, ACKR4, MIF,
INF2, CAT, KDM4C, TCP10L3, C1QA, KANSL2, BBIP1, APBA1, ZNF586, ATP2B1, TMEM230, NEU2, AFF1, C6orf62, APMAP, ARSD, FAM182B, PTBP2, AKAP8, CAPN9, IMPDH1, CA12, ARMC1, CD4, ZC3H7B,
CXCL10, USP22, PPP2R5D, CHMP4A, CHMP3, WWC2, PMAIP1, RETREG2, SDHAF3, BHMT2, HMOX2, GHR, ATP6V0A1, CTSB, USP6NL, CDKN2A, ARL4C, HNRNPH3, ATF1, NOTCH1, ING1

Down-regulated or lower (57):
ABHD2, ACYP2, AIMP2, ALMS1, ANGPT2, ANXA2P3, ARHGEF10, ARL3, ASGR1, ATG3, BBS4, BCL2L10, BCR, BPHL, BRCA2, C2CD2, CAMSAP1, CASP3, CDHR5, CDK5RAP3, CDK9, CDV3, CEP76, CLTB, COA1,
COL6A1, COL7A1, COPS2, CROCC, CSNK2A1, CYTH1, DAXX, DDX3X, DMAC2L, ENO3, ERAP1, EYA2, FERMT2, FOXG1, GATA3, GDNF, HFE, HILPDA, HSD17B11, HSF1, IFNA14, KHNYN, LOC100499177, MBD2, MBNL1,
PAK6, PIK3C3, PRR15L, QTGAL, RBMS1, SMNDC1, STAT5B
